33'4'5-Tetrachlorosalicylanilide-50 mg/kg in Corn Oil-Rat-Liver-1d
Rattus norvegicus, Enrichr library DrugMatrix

Set type: genes differentially expressed in rat or human cells and tissues after a compound
Resource: https://ntp.niehs.nih.gov/drugmatrix/

Up-regulated or higher (307):
Rad23b, G0s2, Emc3, Hspb8, C1s, F5, Snw1, Calm3, Psmd3, Hibadh, Nit1, Sars1, Ugdh, Ppm1a, Apoa5, Sc5d, Myh9, Ube2b, Sdf2l1, Cnpy3, Adi1, Aacs, Lss, Nfe2, Npc2,
Clp1, Rnf5, Mdh2, Mpst, Akr1d1, Upb1, Ebp, Cideb, Sigmar1, Cept1, G6pc1, Ldlr, Trir, Fabp1, Cops9, Bsg, Rdh11, Dnajc3, Fcer1a, Hp, RGD1565157, Tspan12, Pole4, Pgrmc2, Mgll,
Rbm8a, Fgb, RGD1564906, Faap24, Akr7a3, Fdft1, Inhbe, Nop53, Mrps14, Cyp2c22, Rpl10, Cyp1a2, Aox1, Fbxw5, Maob, Osgin1, Ninj1, Gamt, Eef2, Clec4f, Plbd2, Mmp2, Cavin3, Bmp1, Exosc4,
Snx5, Mvk, Tmbim6, Med1, Pecr, Raly, Ece1, Slc25a10, Alad, C2, Pmvk, Ssr2, Psat1, Echdc1, Mgat3, Serpina3m, Aldh3a2, Slc25a20, Hadhb, Plg, Acss2, Asgr1, Glyatl2, Usp5, Serpina11,
Adra2b, Zfp598, Slc27a2, P4hb, Tmed2, Apoa1, Tmem205, Dio1, Atp5f1d, Masp2, Pdia4, Arf5, Apoc1, Tmem254, Ctsd, Pnp, Ibsp, Manf, Scarb1, Mlycd, Slc66a2, Dcxr, Fndc1, Cela1, Hmgcr,
Serpina3n, Retsat, Pabir1, Tubb4b, Acox2, Apcs, Cldn3, Rnd2, Papss2, Tmed9, Pgrmc1, Tmem53, Psma4, Sft2d1, Fmo5, Fmo1, Clu, Psme2, Sqle, Slc22a1, Proc, Iftap, Scn4a, Cdo1, Ypel3,
Cyp4f6, Csrp1, Dpys, Ppp2r1b, Wbp2, Adprs, Map2k5, Sdhd, Vkorc1, Hmgcs1, Pon2, Auh, Msmo1, Fads2, Mgst1, Tars1, Stmp1, Lypla2, Txnip, Nptxr, Slc6a13, Stat2, Gjb1, Canx, Acsm2,
Nsdhl, Hmga2, Chd4, Pcbp1, C13h1orf115, Psma1, Copb2, Arf4, Lsr, Xylb, Fads1, Cd63, Plekhb1, Slc10a1, Stard10, Dapk1, Nt5e, Gstm1, Dnajc12, Eif4ebp1, Tfg, Gcgr, Popdc2, Stradb, Rpsa,
Cyp8b1, Kdelr1, Vtn, Ei24, Cyp51, Smim14, Csad, Tnf, Decr1, Ces1c, Slc3a2, Cbs, Abhd14b, Cyb5a, Gclm, Tmt1a, Hsd17b6, C4bpb, Idi1, Cxxc5, Isca2, Tmem97, Shmt2, SULT1C1, Apoa2,
Yipf1, Serpini2, Crot, F10, Rbp1, Usp18, Maf1, Hsd17b2, Slc2a2, Fabp7, Dohh, Glod5, Psmd4, Ephx1, Rnf10, Mpnd, Tat, Chka, Serpind1, Ccdc28a, Sccpdh, Banf1, Vegfa, Ppp4r3a, Ak3,
Mvd, Cyp2a2, Cyp3a23-3a1, Cdh17, Oas1k, Pnpla2, Tmem176a, C4bpa, Ctsc, Cstb, Acsl1, Azgp1, Scp2, Rnasek, Nlgn2, LOC100910973, Arhgef7, Sumo3, Ceacam1, Ldhal1, Tacr1, C1h19orf12, Bri3, Hprt1, Slc19a2,
Rab11b, Herpud1, Lcat, Npm1, Oaf, Serpina10, Dstn, Pck1, Araf, Mgat1, Cfi, Prdx1, C9, Nipsnap3a, Cebpa, LOC302085, Stbd1, Vps29, Slc25a30, Asxl1, Acads, Cib1, Tpt1, Fth1, Psme1,
Sec11a, Ghdc, Tprg1l, Smad5, Pbld1, Cpq, Cpn1

Down-regulated or lower (293):
Aadac, Aadat, Abcb11, Acaa1b, Acadl, Acadm, Acadvl, Acox1, Acsl4, Acy1, Adh1c, Adhfe1, Adtrp, Ahcy, Aif1, Akap4, Akr1a1, Akr1c14, Alb, Alcam, Aldh6a1, Amacr, Amfr, Apoe, Apoo,
Arl6ip5, As3mt, Aspg, Atp1b1, Atp5f1a, Atp5f1c, Atp5mc1, Atp5mc3, Atp5po, Atp6v0b, Atp6v1h, Avpr1a, Baat, Babam2, Bach1, Bckdhb, Bkgd, Bmal1, Bpnt1, Btf3, C18h18orf32, C3, Ca3, Ccdc126, Cd74,
CES5, Chmp5, Churc1, Clk4, Clpx, Cltc, Cmbl, Comt, Coq3, Cox7b, Cp, Cpb2, Cth, Ctsh, Cycs, Cyp17a1, Cyp2c11, Cyp3a18, Dars1, Dctpp1, Ddc, Dhtkd1, Dmac1, Dnajc15, Echdc2,
Echs1, Eef1b2, Ehhadh, Eif2s1, Enpep, Enpp3, Ephx2, Etfb, Ethe1, Fahd2a, Fam120a, Fam98a, Fbxo9, Fcna, Ftcd, Fundc1, Gbe1, Gc, Gck, Gclc, Gda, Gk, Glul, Gnb1, Gnmt,
Golga7, Grhpr, Gsta2, Gsta3, Gusb, Haao, Hacl1, Hadh, Hal, Hao2, Hebp1, Hikeshi, Hnrnpk, Hspa5, Hspa8, Hspe1, Htra1, Ifrd1, Insig2, Insyn1, Itih3, Itih4, Itpa, Khk, Klkb1,
Lamp1, Lhpp, Lipc, LOC120101643, LOC679725, Luc7l2, Lypla1, Mag, Manbal, Mat1a, Mcee, Med4, Mfsd2a, Mgat2, Mgmt, Mif, Mogs, Mpc1, Mrfap1, Mrpl28, Mrps16, Mrps23, Mrps35, Mrps5, Mtarc2,
Mtch2, Ndufaf8, Ndufb10, Ndufb5, Ndufb8, Ndufv2, Nedd8, Nfe2l2, Nfib, Nit2, Nme2, Notch2, Nr0b2, Nr1h3, Nrep, Nsun2, Nudt4, Os9, Osbpl9, Pacc1, Pah, Pan3, Park7, Pccb, Pfdn1,
Pfkfb1, Pgap6, Pgk1, Phb2, Pigr, Pitpnb, Plaat3, Plpp3, Pmpca, Pon1, Ppa1, Ppp1r3c, Prelid1, Prodh1, Prodh2, Prph, Psmb3, Psmc1, Psmc2, Psmc5, Psmd13, Psmd2, Psme4, Psmg1, Pts,
Pttg1ip, Pxmp2, Rab6a, Ran, Rarres2, Rbbp7, Rexo2, RGD1561181, Rnase4, Rnls, Rpl10a, Rpl12, Rpl23, Rpl29, Rpl32, Rpl39, Rpl6, Rpp14, Rps10, Rps11, Rps15, Rps17, Rps19, Rps20, Rps3a,
Rps5, Rps6, Rps8, Rrp7a, RT1-Da, Sar1b, Sdhb, Selenof, Selenop, Serf2, Serp1, Serpina3c, Serping1, Slc22a18, Slc37a4, Slco2b1, Slpi, Smpd1, Sod1, Son, Sorbs2, Sparc, Spc24, Spcs3, Spp2,
Sptbn1, Sqor, Srd5a1, Srsf11, St3gal6, Stac3, Stmn1, Suclg1, Sult1a1, Sult1e1, Sult2a1, Taldo1, Tbca, Tcp1, Tent2, Tfrc, Timm10, Timm8a1, Tm4sf4, Tm9sf2, Tmed7, Tmem14c, Tmem50a, Tpsb2, Tsc22d1,
Tsku, Tst, Tuba1b, Tubb5, Txn1, Tyrobp, Ubl4a, Ugt2b15, Uqcrh, Urah, Urod, Uso1, Vmp1, Vps51, Washc3, Wbp1l, Wdr83os, Zfp36l1
